Organism: Homo sapiens
Source: Enrichr library HDSigDB Human 2021
Set type: gene signatures collected for Huntington's disease research
Resource: https://www.hdinhd.org/

Genes (55):
A2M, AHSA2P, ALPL, ANKDD1A, ANXA5, B2M, BDH2, BIRC5, CCNB2, CD226, CDK1, CDK2, CENPF, CHCHD3, ENTPD2, GNG5, GNG5B, H1-3, H2AC4, H2AC7, H2AC8, H2BC13, H2BC5, H3C13, H3C14,
H3C15, HJURP, HMGB2, INAVA, KCNH8, KRT19, LAMB2, LRRC17, MBD6, MCM3, MKI67, MVK, NRTN, NTSR1, OR2L2, OR2L3, OR2L5, OR2L8, PDPN, RAB13, RFTN2, RRM2, RTTN, SLC16A3, SLC1A3,
SPINT1, TFPI2, TMEM269, TOP2A, ZWINT

Set: Changed Genes In DCLK3<WT> Vs DCLK3<K543M> Overexpressing Neurons GSE104091
Study: GSE104091
